Hesperetin
Homo sapiens, Enrichr library LINCS L1000 Chem Pert Consensus Sigs

Set type: genes differentially expressed after treatment with a drug or compound
Resource: https://maayanlab.cloud/sigcom-lincs/#/Download

Up-regulated or higher (248):
ACAT2, ACOT9, ADGRG6, AGPAT5, AGRN, AKR1B10, AKR1C1, AKR1C2, ALDH1A2, ALDH3A2, ANGPTL2, ANKRD10, ANPEP, AREG, ARG2, ARHGAP29, AURKB, BANF1, BCAM, BID, BMP2, BRD4, CASP2, CCDC86, CCN1,
CCND2, CD209, CD93, CDA, CDS2, CFD, CIDEC, CLCA1, CLDN5, COA3, COG2, COL6A1, COL6A2, COPS7A, CPE, CRABP2, CRLF1, CRYBG1, CSNK1A1, CSNK2A1, CTSZ, CYB5R3, DACH1, DBN1, DEFA5,
DEFB1, DGKD, DHRS11, DLD, DNMBP, DOCK4, DPYSL2, DSTN, DYNLT1, DZANK1, E2F2, EFNA5, EGR1, EHD1, EHD2, EHD4, ELK3, ENPEP, F13A1, F2RL1, FASTKD3, FBLN1, FCER1G, FCGBP, FCGRT,
FGFBP1, FGFR1, FKBP10, FNBP1L, FSTL1, FXYD6, GAS2L1, GCG, GEM, GJA1, GNA11, GOLM1, GPX3, GRK5, HGD, HMGB1, HNRNPD, HOXC10, HOXC6, IDH3B, IFITM2, IL13RA2, IL1R1, IMPA2, IRF8,
JAG1, KCTD12, KLK10, KLK11, KRT14, KRT15, KRT18, KRT5, LAMA5, LAMB1, LPL, LRRC17, LRRC40, LSM5, MAGEA3, MAOA, MAOB, MCF2L, MGP, MINK1, MIOS, MLF1, MME, MMP2, MN1,
MOK, MSLN, MTUS1, MXRA5, MXRA7, MYO5C, NAXD, NBL1, NBPF10, NFIB, NIPSNAP2, NOP56, NOTCH2, NOTCH2NLA, NPTX2, NR3C1, NSG1, NXN, ODC1, OLFM4, P3H4, PAEP, PANK2, PCGF2, PCNA,
PCOLCE2, PDE2A, PDGFD, PDGFRL, PDLIM2, PEG10, PER1, PEX11A, PEX5, PFKFB3, PFN2, PGC, PGF, PHB2, PI3, PKM, PKP1, PLA2G2A, PLEKHM1, PLTP, PMF1, PODXL, PPP1R13B, PPP1R14B, PPP4R1,
PRKCA, PROCR, PSME3, PTGIS, PTPRA, PTPRE, PUDP, RAB20, REG1A, REG1B, REG3A, RGS5, RIN2, RPH3AL, RPS4Y1, RRP12, S100A10, S100A11, S100A2, SACS, SASH1, SELENOP, SEPHS1, SETBP1, SF3B4,
SFN, SFRP1, SH3TC1, SIK1, SLC27A3, SLC46A3, SLC75A1, SMAD1, SMTN, SNRPB, SORBS3, SOX9, SPARC, SPARCL1, STAB1, STAT3, SUB1, TACC2, TAX1BP3, TBCD, TBL1X, TCF4, TFPI2, TGIF2, TIMM17B,
TIMP4, TM4SF1, TNFRSF1A, TRAPPC4, TRIP10, TSPAN4, TTC39A, TUBG1, TYMS, TYRP1, UCP2, UGT2A3, USP1, VAPA, VPS72, VTCN1, VWF, WWTR1, XPO7, ZBTB16, ZEB1, ZNF423, ZNF512B

Down-regulated or lower (245):
ACAA1 ACOT13 ACOX2 ADAM12 ADAT1 ADD3 ADM ALAD ALCAM ALDH5A1 AMIGO2 APOC1 AQP9 ASNS ASS1 ATF4 ATP2A3 AZGP1 BAG1 BANK1 BEX1 BIRC3 BSDC1 BTG1 CA2
CANX CARTPT CCL19 CCNG1 CCR7 CD164 CD48 CD52 CD58 CD59 CD69 CDH1 CEACAM5 CEACAM6 CEBPB CEBPG CEMIP CHAC1 CHI3L1 CHST1 CITED2 CKS2 CLCN3 CLDN4 CLDND1
CNPY2 COG7 COL10A1 CREG1 CRISP3 CRK CRYM CST1 CXCL10 CXCL11 CXCL13 DDIT3 DDIT4 DEPTOR DHRS7 DNAJA3 DNAJB9 DNAJC12 DNAJC6 DSP EIF5 ELF5 EPB41L4B EPCAM EPHA3
EPS8 ERAP2 ERBB3 ERP29 ERP44 ESRP1 ESYT1 ETNPPL FBXO9 FCGR2B FCN1 FGF13 FTH1 FXYD3 FYB1 FZD5 GALNT12 GALNT7 GATC GDE1 GGH GPC4 GPI GRB7 GREM1
GYPC GZMK HACD1 HEPH HK2 HLF HMG20B HPGD HSD17B6 HTATIP2 IFI6 IFRD2 IGFBP3 IL7R INHBA IPO7 IRS2 ITGA4 ITGA6 ITK JCHAIN KCNN4 KLRB1 KRCC1 KRT7
KYNU LAMA3 LBH LEF1 LGR5 LMO3 LUM LXN LY75 MAMLD1 MKNK2 MLPH MMP12 MOAP1 MPHOSPH8 MXI1 MYBPC1 MYO1B NEBL NEFH NMRK1 NPIPB3 NPY1R NQO1 NRN1
NRP2 NTRK2 NTS NUPR1 PCDH9 PCSK1 PCYOX1 PDE4DIP PDIA3 PHLDA1 PIK3IP1 PIP PIP5K1B PLP1 PNRC1 POSTN PPFIBP2 PPM1H PRDX2 PRUNE2 PSAP PSAT1 PSG5 PTGER4 QPCT
RABGAP1 RAD23B RAI14 RANBP9 RASGRP1 RGS1 RGS4 RHOBTB3 RND3 RNF103 RNF128 RNF43 ROBO1 RSL1D1 RSL24D1 S100P SCGB2A1 SCGB2A2 SELL SERINC1 SERINC5 SERPINI1 SH3YL1 SLC1A1 SLC1A4
SLC2A1 SLC31A1 SLC38A2 SLC3A2 SLC6A14 SLC7A11 SNAP25 SQSTM1 STAT6 STMN2 SV2B SYT1 TAC1 TACSTD2 TARBP1 TBC1D4 TBCC TCN1 TENT5A TFR2 THBS1 TIMP3 TLR4 TNC TNFRSF11B
TNFSF10 TOMM20 TOR1A TPD52L1 TRAPPC3 TRIB2 TRIM2 TSPAN13 TSPAN31 VLDLR VRK2 VSNL1 WNT5A XPOT YPEL5 ZFAND1 ZFAND5 ZKSCAN1 ZNF394 ZNF652
